Organism: Homo sapiens
Source: Harmonizome dataset DeepCoverMOA Drug Mechanisms of Action
Set type: drug perturbation
Association: gene-small molecule associations by differential expression of gene following small molecule perturbation
Measurement: protein expression by mass spectrometry

High expression (100):
SPTA1, TTLL4, SASH1, TMC4, OTX1, PRR14L, MSX1, MSANTD4, MT-ND5, B2M, BRWD1, ATP13A2, DNAL4, MPHOSPH9, SNX33, RGN, ATXN1, TRIB3, PTTG1IP, RASSF3, TEN1, ZNF444, ELK3, FAM135A, RHBDF1,
SDF2, H1-2, PAFAH1B2, PKHD1L1, PUM2, DRC9, PDIA4, DAAM1, HHEX, COL6A3, SMOX, PPP1R14B, HNRNPA1, TMEM39B, ERCC1, PAH, RCAN1, MR1, NKAP, ADISSP, PMPCA, NFIX, TBC1D30, SPIRE2, GLCCI1,
SOX4, IER3IP1, SRGAP3, ERRFI1, TMEM200A, HCFC2, SSNA1, ATP5F1E, HECA, WDFY2, VPS72, NECTIN3, SS18L1, FKBP1A, MT-ATP6, SBNO2, IFIH1, CELSR2, FAM124A, KIAA0753, DNAH5, NOVA2, MKS1, CRY1, TRDMT1,
G2E3, RAD18, MAP3K2, COA6, GPBP1L1, RERE, RUBCN, FADD, SINHCAF, POLR1H, BRD7, RPP25, SLC12A8, NAB1, RPL37, TYW2, PTPRD, FAM161A, IQCB1, MCM9, COA4, LSM10, LRRFIP1, ARID5B, E2F1

Low expression (100):
- FRMPD3 (FERM and PDZ domain containing 3)
- FAT4 (FAT atypical cadherin 4)
- AGAP1 (ArfGAP with GTPase domain, ankyrin repeat and PH domain 1)
- CTNND2 (catenin delta 2)
- CLIC3 (CLIC family member 3)
- DNAH12 (dynein axonemal heavy chain 12)
- PPARGC1B (PPARG coactivator 1 beta)
- ACE (angiotensin I converting enzyme)
- SIGIRR (single Ig and TIR domain containing)
- ABCA13 (ATP binding cassette subfamily A member 13)
- ZG16B (zymogen granule protein 16B)
- SERBP1 (SERPINE1 mRNA binding protein 1)
- SGSH (N-sulfoglucosamine sulfohydrolase)
- BAIAP2 (BAR/IMD domain containing adaptor protein 2)
- MYL9 (myosin light chain 9)
- ADAMTS7 (ADAM metallopeptidase with thrombospondin type 1 motif 7)
- FASTK (Fas activated serine/threonine kinase)
- MTSS2 (MTSS I-BAR domain containing 2)
- C5 (complement C5)
- CCDC90B (coiled-coil domain containing 90B)
- PDP2 (pyruvate dehydrogenase phosphatase catalytic subunit 2)
- JAK2 (Janus kinase 2)
- FBXO31 (F-box protein 31)
- NDUFAB1 (NADH:ubiquinone oxidoreductase subunit AB1)
- GLRX (glutaredoxin)
- RNASEH2C (ribonuclease H2 subunit C)
- SNX13 (sorting nexin 13)
- WIPI1 (WD repeat domain, phosphoinositide interacting 1)
- RPGRIP1L (RPGRIP1 like)
- ASXL2 (ASXL transcriptional regulator 2)
- UQCRH (ubiquinol-cytochrome c reductase hinge protein)
- ABHD5 (abhydrolase domain containing 5, lysophosphatidic acid acyltransferase)
- LRP11 (LDL receptor related protein 11)
- ABHD3 (abhydrolase domain containing 3, phospholipase)
- CTSL (cathepsin L)
- MT-CO2 (mitochondrially encoded cytochrome c oxidase II)
- BID (BH3 interacting domain death agonist)
- PCSK6 (proprotein convertase subtilisin/kexin type 6)
- GON7 (GON7 subunit of KEOPS complex)
- CKM (creatine kinase, M-type)
- FTH1 (ferritin heavy chain 1)
- SYNE1 (spectrin repeat containing nuclear envelope protein 1)
- SIRT3 (sirtuin 3)
- TM7SF2 (transmembrane 7 superfamily member 2)
- COQ4 (coenzyme Q4)
- FBXL20 (F-box and leucine rich repeat protein 20)
- TAMM41 (TAM41 mitochondrial translocator assembly and maintenance homolog)
- BBS10 (Bardet-Biedl syndrome 10)
- RANBP17 (RAN binding protein 17)
- RETREG2 (reticulophagy regulator family member 2)
- DCAF6 (DDB1 and CUL4 associated factor 6)
- CRELD1 (CRELD disulfide isomerase 1)
- PLCL2 (phospholipase C like 2)
- MIEN1 (migration and invasion enhancer 1)
- ZNF669 (zinc finger protein 669)
- CABLES2 (Cdk5 and Abl enzyme substrate 2)
- PLA2G4B (phospholipase A2 group IVB)
- ZDHHC18 (zDHHC palmitoyltransferase 18)
- SLC67A1 (solute carrier family 67 member 1)
- PLXNB1 (plexin B1)
- CYP1A1 (cytochrome P450 family 1 subfamily A member 1)
- APOB (apolipoprotein B)
- NAPEPLD (N-acyl phosphatidylethanolamine phospholipase D)
- SYNE4 (spectrin repeat containing nuclear envelope family member 4)
- HIVEP2 (HIVEP zinc finger 2)
- EMC4 (ER membrane protein complex subunit 4)
- HMCN1 (hemicentin 1)
- METRN (meteorin, glial cell differentiation regulator)
- SNAPC2 (small nuclear RNA activating complex polypeptide 2)
- OTULIN (OTU deubiquitinase with linear linkage specificity)
- PCYOX1L (prenylcysteine oxidase 1 like)
- SFXN5 (sideroflexin 5)
- MTG1 (mitochondrial ribosome associated GTPase 1)
- C19orf25 (chromosome 19 open reading frame 25)
- HM13 (histocompatibility minor 13)
- PALM (paralemmin)
- LAMA3 (laminin subunit alpha 3)
- FBXL8 (F-box and leucine rich repeat protein 8)
- TICAM1 (TIR domain containing adaptor molecule 1)
- SFT2D3 (SFT2 domain containing 3)
- EEF1AKMT1 (EEF1A lysine methyltransferase 1)
- ZNF324 (zinc finger protein 324)
- ZNF28 (zinc finger protein 28)
- ZNF525 (zinc finger protein 525)
- LMCD1 (LIM and cysteine rich domains 1)
- ZNF564 (zinc finger protein 564)
- RALGAPA2 (Ral GTPase activating protein catalytic subunit alpha 2)
- MISP3 (MISP family member 3)
- NIPA2 (NIPA magnesium transporter 2)
- DMWD (DM1 locus, WD repeat containing)
- BAHCC1 (BAH domain and coiled-coil containing 1)
- DNAJC25 (DnaJ heat shock protein family (Hsp40) member C25)
- GPHN (gephyrin)
- KHDRBS3 (KH RNA binding domain containing, signal transduction associated 3)
- FAM8A1 (family with sequence similarity 8 member A1)
- PPP2R5C (protein phosphatase 2 regulatory subunit B'gamma)
- SH2B3 (SH2B adaptor protein 3)
- MSL3B (MSL complex subunit 3B)
- POLR3H (RNA polymerase III subunit H)
- EPB41L1 (erythrocyte membrane protein band 4.1 like 1)

Gene list: IU1
Link: https://pubchem.ncbi.nlm.nih.gov/compound/675434
